Organism: Homo sapiens
Source: Enrichr library LINCS L1000 Chem Pert
Set type: genes differentially expressed after treatment with a drug or compound
Resource: https://clue.io/

Up-regulated or higher (76):
ABCC5, ABI2, ADAM23, ADAMTS7, ADH5, ALG12, ALOX5AP, AMACR, AQP7, ASPN, ASRGL1, ATF1, B3GNT1, BHLHE40, BMP7, BRD3OS, BTF3P11, CA4, CCDC144A, CDC42EP4, CDH3, CENPS, CEP76, CES2, CHP2,
COL4A3, CTF1, CXCR5, EPS8L1, FAM149B1, FBXO11, FZD1, GNAI1, GRID2, HDAC6, HNRNPDL, HNRNPH3, HSPG2, IGHM, IGLV6-57, IMPG1, INPP5D, INTS9, IPO7, ITFG2, ITGB1BP1, KCNA2, KLHDC2, NPR2, NR2E3,
NRTN, OR10J1, PGAM1, PLS1, PLXNA1, PPP1CA, PPP1R14B, PROM1, PRPF18, PVR, RFPL2, RFX1, RPL18, RUVBL1, SH3BP5, SLC3A2, SMYD3, SNCA, SOX11, SYNRG, TBC1D1, TFEB, TJAP1, UTP25, WASHC3,
WSB1

Down-regulated or lower (40):
- PATZ1 (POZ/BTB and AT hook containing zinc finger 1)
- DSCR4 (Down syndrome critical region 4)
- RGS2 (regulator of G protein signaling 2)
- DRD3 (dopamine receptor D3)
- RPL12 (ribosomal protein L12)
- LYRM1 (LYR motif containing 1)
- TEK (TEK receptor tyrosine kinase)
- BABAM2 (BRISC and BRCA1 A complex member 2)
- TMEM97 (transmembrane protein 97)
- DPT (dermatopontin)
- APRT (adenine phosphoribosyltransferase)
- APC2 (APC regulator of Wnt signaling pathway 2)
- ARHGEF2 (Rho/Rac guanine nucleotide exchange factor 2)
- TAFAZZIN (tafazzin, phospholipid-lysophospholipid transacylase)
- POP4 (POP4 ribonuclease P/MRP subunit)
- HAX1 (HCLS1 associated protein X-1)
- CBFA2T2 (CBFA2/RUNX1 partner transcriptional co-repressor 2)
- CDK2 (cyclin dependent kinase 2)
- NAXD (NAD(P)HX dehydratase)
- AKT1 (AKT serine/threonine kinase 1)
- ADRB2 (adrenoceptor beta 2)
- NOTCH1 (notch receptor 1)
- JMJD7 (jumonji domain containing 7)
- GMNN (geminin DNA replication inhibitor)
- FAIM (Fas apoptotic inhibitory molecule)
- SMC4 (structural maintenance of chromosomes 4)
- KIFBP (kinesin family binding protein)
- XBP1 (X-box binding protein 1)
- ARMH3 (armadillo like helical domain containing 3)
- ADCY2 (adenylate cyclase 2)
- RALGDS (ral guanine nucleotide dissociation stimulator)
- BBIP1 (BBSome interacting protein 1)
- CCDC25 (coiled-coil domain containing 25)
- CDKN2D (cyclin dependent kinase inhibitor 2D)
- BAP1 (BRCA1 associated deubiquitinase 1)
- DRAM1 (DNA damage regulated autophagy modulator 1)
- REX1BD (required for excision 1-B domain containing)
- FNDC4 (fibronectin type III domain containing 4)
- CPA2 (carboxypeptidase A2)
- TSKU (tsukushi, small leucine rich proteoglycan)

Gene set: CPC006 HA1E 24H-purmorphamine-44.4
